9hr rosiglitazone maleate
Rattus norvegicus, Enrichr library TG GATES 2020

Set type: genes differentially expressed in rat or human cells and tissues after a compound
Resource: https://toxico.nibiohn.go.jp/english/

Genes (227):
Tlcd4, Nim1k, Cav2, Coq10b, Col5a2, Spring1, Elovl6, Prtg, Rab30, Ech1, Zfp36l1, Nt5e, Ptprf, Prkcb, Noct, Ablim3, Gde1, Tom1l2, Mcm4, Tob2, Pla2g12a, Tsku, Dact2, Hes6, Cacnb2,
Gadd45a, Pex11a, Inhba, Adamts1, Lrrfip1, Pim3, Nbn, Trmt61a, Extl1, Alas1, Rab2b, Pald1, Scpep1, Gldc, Tmem120a, Irs2, Xiap, Rapgef4, Tsc22d1, Abcd3, Ppp2r2d, Frzb, Slc22a5, Mospd2, Pls1,
Rasd1, Ap1s2, Efna1, Acot4, Bco1, Adgre1, Slc25a20, Ehhadh, Slc7a1, Pak1ip1, Riox1, Acad11, Por, Vwa8, Pxdn, Zrsr2-ps1, Fbxo21, Cyp4a1, Angptl4, Sult1c2a, Cited2, LOC102555400, Slc22a23, Pnpla3, Snx10,
Nceh1, Slc16a6, Tmem14c, Plin5, Rell1, Taf4b, Ctps1, Cpt1a, Mfsd2a, Ifgga2l1, Id4, G0s2, Evi2b, Slc4a4, Arl4a, Ppm1k, Insig1, Hsdl2, Eci1, Acot12, Acot2, Eci2, Mcrip2, Zfand2a, Atf5,
Otub2, Bambi, Stk24, Pcdh18, Sall4, Abhd1, Qpct, Myo5b, Rhof, S1pr1, Hmgcr, Sds, Lims2, Epha2, Dixdc1, Pank1, Sparc, Ccnd1, Pdp2, Adam22, Osbpl11, Acbd6, Hacl1, Cxcl12, Jade1,
Coq8a, Atosa, Spmip11, Pnpla8, Sgms1, Rpp38, Zfp189, Oaf, Ndufaf4, Xbp1, Fitm2, Cpt2, Pla2g4a, Timeless, Colq, Igdcc3, Gucy1b2, Arid2, Edem1, Pfkfb1, Arhgap26, Trib3, Zfp354a, Tcea3, Mest,
Casp12, Zfp503, Gas6, Asns, Tshz1, Cpt1b, Cdkn1a, Mlycd, RT1-Db1, Adgrg2, Ppcs, Tcf7l2, Rdx, Med13, Slc6a6, Cacna2d3, Gsta3, Epb41, Cldn10, Klf13, Ppfibp2, L3mbtl3, Olr59, Tor3a, Nrep,
Bnip3, Cyp4a3, Adh7, Trub1, Hspa1a, Fnip2, Cxcl1, Gpcpd1, Ppp1r15a, Slc2a5, Tspan33, Hlcs, Crat, Gpatch4, Atg10, Tap1, Rt1-ec2, Tspyl4, Armc9, Decr2, Rufy3, Rab32, Nox4, Dhdds, Ubd,
Zfhx3, LOC102546784, Pmm1, Crot, Slc25a42, Anks4b, Acot3, Acsm5, Eif4ebp3, Aig1, Stra6l, Msi2, Tbccd1, Pptc7, Cyp2j4, Cebpz, Slc9a9, Tp53i13, Elmod3, Prf1, Sez6, Cybb, Adcy10, GM14744, Nfil3,
Vnn1, Acot1
